Gene list: Sodium Salicylate_HCT15
Species: Homo sapiens
Database: Harmonizome dataset Tahoe Therapeutics Tahoe 100M Perturbation Atlas
Description: Sodium Salicylate perturbation in HCT15 cell line (Tahoe Therapeutics)
Set type: drug perturbation
Association: gene-drug perturbation associations by differential expression of gene following drug perturbation
Measurement: gene expression by RNA-seq

Increased expression (100):
KRT18, P4HB, POTEF, FTH1, EZR, SETD5, SON, DIAPH3, FLNA, GOLGA4, MYH9, HSP90B1, EEF2, EXT1, ZFAND3, PLEC, PRELID2, APLP2, KMT2C, RAD51B, TXNRD1, NUP58, BRD2, LUC7L3, DST,
AKAP9, PDE4D, ASPM, TMF1, COPA, ITGB1, AKAP12, SMC4, KTN1, BRD4, TPM3, TOP2A, EIF5, PCM1, CSNK1A1, SREK1, RAD23B, ARL5B, HNRNPA1, HELZ, HMGA1, PDIA3, UBA6, TMBIM6, ERBIN,
RIGI, UBR3, CNOT1, PPFIBP1, ZC3HAV1, RRM2, KDM2A, KMT2E, ITCH, SRPK2, WNK1, RBM25, RNPS1, GSPT1, WDPCP, RICTOR, PHC3, NOP58, CENPF, BCLAF1, TPR, EIF4G2, ROCK1, CCNL1, VEGFA,
PABPN1, ANKRD12, PTGES2, CKAP5, PIK3C2A, HMGCS1, SRP54, KDM6A, TSC22D2, REV3L, SS18, TNFRSF10B, CEP350, TOR1AIP2, ESCO1, TNKS, STAT1, TAX1BP1, ATXN7, LOC102724023, TMEM41B, FOS, UBR5, METTL15, MIDEAS

Decreased expression (100):
AHNAK, NDRG1, FAT1, PTMA, TPT1, ENO1, ERRFI1, PATJ, UBC, TMSB10, GAPDH, HSPA5, SERINC5, PGK1, RPL35A, RPS8, RPS27A, CTBP2, RPS24, LDHA, RPL4, CANX, EPCAM, RACK1, RPL34,
ARL6IP1, S100A10, RPL26, BACE2, SLC5A3, P4HA1, SCD, RPL31, SLC25A37, NF1, NPM1, RPS25, GBE1, MCL1, SLC2A3, SPDYA, MXI1, RPL5, PFKFB3, TBC1D22A, S100A6, PKM, RPLP0, RSL1D1, RPL38,
AGAP1, RPL37, RPL7A, POFUT4, FDPS, HNRNPA2B1, RPS6, UBE2E2, TPM4, FNIP1, ADD1, MRPS6, PDXK, SLC25A36, EIF1, ERO1A, EGR1, SLC38A1, RPL37A, RPS12, SCARB1, KDM4B, DENND1A, TMEM123, APP,
SDC4, RPL23, EREG, VCL, RPS3, RPS13, UBB, RPL36, MEF2A, RPS15, RPL15, ARF1, YWHAE, SLC38A2, LLGL2, PFKFB4, ARHGAP32, ARHGAP5, RPL30, CUX1, HLA-E, FRMD5, HOOK2, GPC5, SNX14
